S0-EE-YRH3_0.1uM
Homo sapiens, Harmonizome dataset NIBR DRUG-seq U2OS MoA Box Gene Expression Profiles

Dose=0.1uM, [3-[[4-(aminomethyl)-1-(5,6-dimethyl-7H-pyrrolo[2,3-d]pyrimidin-4-yl)piperidine-4-carbonyl]amino]phenyl] N,N-dimethylcarbamate, LIMK2 gene inhibitor;LIMK1 gene inhibitor targeting LIMK1, LIMK2 (Novartis, 127047919)

Link: https://pubchem.ncbi.nlm.nih.gov/compound/127047919
Set type: drug perturbation
Association: gene-drug perturbation associations by differential expression of gene following drug perturbation
Measurement: gene expression by RNA-seq

Increased expression (53):
RPS14, RPL18A, MLF2, BUD31, S100A2, FAU, RPS27, NDUFA9, RPS15, RPL37A, NDUFA11, RPL18, RPLP2, ROMO1, UBC, NDUFB10, RPLP0, GSTP1, ATOX1, SSNA1, COX8A, RPS29, RPLP1, RPS3, RPL35A,
C19orf33, HDGF, CRYAB, POLR2E, UQCR11, VPS28, PTGES2, RPL38, ECI1, RPS16, COX6B1, TMBIM6, RPS18, SSR4, KISS1, SLTM, BLVRB, SNX8, EIF6, UQCC3, PTRH2, OST4, NF2, METRN, PAFAH1B3,
SPANXB1, HSPB1, FIBP

Decreased expression (14):
DHRS2, PIF1, RXYLT1, SP100, SENP1, TLN1, YBX1, PRC1, DOLPP1, HMGB1, BROX, POLR1A, HNRNPAB, PPM1G
